Organism: Homo sapiens
Source: Harmonizome dataset LINCS L1000 CMAP Chemical Perturbation Consensus Signatures
Set type: small molecule perturbation
Association: gene-small molecule associations by differential expression of gene following small molecule perturbation
Measurement: gene expression by L1000 assay

Increased expression (245):
ITGB5 BDH1 HSP90B2P ARHGEF5 NUP62 LAMA3 STK25 PMAIP1 CTAGE9 FMR1 STX1A RAB17 SLC12A8 EFCAB14 CBR1 C2CD2L CD14 ZNF835 AVIL SEMA3C EMC2 DEPTOR AK4 ZNF816 SPTBN2
CCND1 AHCYL1 SOX4 IMPA2 RNF39 ADAMTS5 CP THBS2 NCALD WIZ VCAN DUSP6 PRPH2 NLRP3 FH NOS1AP RGCC ITIH5 AOC1 TLR2 MAP3K9 ST18 LDB2 PDGFRB DYNC1I2
NDUFA10 TNS3 SPON1 INF2 RALBP1 ZNF135 CLEC11A RIMBP2 APOL1 CEP170B AKR1C3 PLXNB1 LY86 VPREB1 TBXA2R PTGIS UNC5B CLIP3 EXOC2 MUC5B OSBPL3 TEAD3 TYW2 RAB2A ATP2B2
BACE1 CH25H MN1 ZNF217 ABCC3 ANO1 RAB40B HLX LINC00667 IRS1 TRH GTPBP3 KIF5A IGF1 MTMR4 ENC1 PLSCR4 HSPA6 SNED1 AGPS NT5E MYRF SIN3B HSD17B2 FCHO1
FAM30A CDK14 DOCK6 GAB2 HTR2A SCCPDH COL14A1 EXPH5 DCX SPTLC2 CELSR2 EZH2 RAPGEF3 COG4 ARID3A DEFB1 PTDSS1 CEL SIPA1L1 AQP5 COL1A1 CHMP2A CCKAR SERPINA1 MAP1S
MTDH ICAM3 APLNR TLK1 DTX4 NTSR2 SH3PXD2A IRAK3 ZNF133 ANKRD46 FANCE ITM2A RHBDF2 SERPINA10 SPRY1 MYH11 AKAP1 CYP2C18 MEFV RPL30 ACAA2 TUBA4A CD70 ATP6V1B1 RASSF7
KAT6A PRKD2 HSPA1A MAPK13 OLA1 PCCA U2SURP PTK2B CEACAM1 PPP2R2A OLR1 HTR1F CHST1 SEC14L1 ETNPPL SHB ZNF443 BSN TNFSF14 MCUB COL10A1 CALHM2 CD200 NFASC FGG
OR10H3 LAMP5 MARK4 PRDM2 TSFM CCL7 CYFIP1 GPX2 LAMC2 ARPP21 EYA2 PHACTR4 KCNMB3 SCD5 RC3H2 MFN1 HOXB6 ATP6V1B2 RPS16 ERO1A SCN3B SYN1 KLK8 ANGEL1 TSC22D3
KDM5B APOL2 ME3 SLC29A2 EPS8L2 RPAP1 NUMB GOLGA2 COX11 FGF1 NCOA6 CYP1A2 RBBP8 CDC42BPB FUZ SLC17A7 MXRA5 RNF13 ZNF528 SAMD9 PAX8 NF1 BAZ2B ARL4D INHBC
HTR1E CRP TSC2 TINAGL1 PTPN3 SYF2 PKP4 GRHL2 GLS2 PHKB ARF6 AHR OPN3 MEIS1 CHODL KIF3B EPHA1 ITGA9 PJA1 FMO2

Decreased expression (311):
RSPH14 EYA4 OTUD7B GSTA3 ADGB CADM4 PGC PPP1R2C H2BC15 SBNO1 DNAH9 PSME4 MMP20 S1PR2 EPS8L1 EPHA7 PHB2 GALR1 IGSF1 CCDC181 TENM1 PI15 ASTN1 PRKAR2B CFAP45
NR2C2 DEXI MMP3 TXN2 CDADC1 PTTG1IP LMAN1L TMED3 MRPL49 HAS2 KCNE1 GIP CENPM H2BC3 MMP1 PPP2R2D RAP1B SNTG2 CD7 TARP APOBEC3B SSR2 MB CLCN4 CHST10
ATP4B ASMT DNAI7 HHLA2 NTN3 NRAP CCL17 AQP3 ENSA CPAP GIT2 KITLG TRAF3IP3 SSTR5 ATP4A SLC37A4 KAZALD1 LYZ TIMM22 FAM110D SACS FAM90A1 FST CNNM1 PITPNC1
REG3A CRY1 KLF1 SEMA6C CCDC33 H1-5 NFKB2 LAMA1 H2AC13 EIF2D CEP55 SHQ1 SRSF3 PSORS1C1 DNAJC9 LLPH BLM TRPC3 PACC1 AMHR2 KIF18A DZIP3 ZMYND10 SLC25A3 CTAGE11P
ARMH3 GTF3C4 EPCIP YTHDF1 FEN1 LY6G5C MAGEC3 GPATCH2 EIF4A1 HOXA6 ZNF442 CRACDL REG1A CHD1L NLGN1 FER VAMP5 SLCO4C1 LIPF SULT1B1 CUBN CWH43 CCAR2 MAGEB2 PPY2P
IQCH CCDC70 SOX1 CABP2 H2BC14 H1-4 PDX1 FZD9 GPR25 PIERCE1 SLC8A1 CRYBB2 SLC39A1 SHCBP1 H1-0 RASSF8 DHRS2 FYN H4C7 TXLNG LTB EMILIN2 LOC100130331 ISG15 NPHS1
BTBD7 MPHOSPH9 ATP2C1 LYL1 MTMR10 CNGA1 TRMU GUCY2D CYB561D2 PRKD3 FUBP3 HS3ST3B1 HDAC2 HYDIN H2AC14 ANGPT4 DCAF1 TULP3 CD1E GIPC2 CDCA3 HOXB8 LINC00939 HTR7P1 SPATA6
GCNT2 GLB1L PRKAA2 IFI6 MATN4 GPR135 KLF15 MINPP1 ASB13 H4C1 NELL2 OIP5 CYP2R1 ATAD5 NCAPH2 LBX1 GSC2 TBX10 CTRC VGLL1 CCNK FBXL14 IFIT5 UBE2Q1 MSMB
CENPA ATXN7L1 PCDHGA1 ADGRG6 TLX1 ARR3 TRAIP SPAM1 CSTF2 CC2D2B LRRC23 OAZ3 OMP RIBC2 CD8A TRIP13 CBY1 RAB30 KRR1 TGFB2 TTC38 NHP2 PRDM8 HOXD12 BARX1
CLCN5 PLK4 BIRC2 TLX3 MDM4 ONECUT2 OGFOD2 SLC27A6 TSNAXIP1 WNT1 PPP4R2 LRP2BP CD1B ADGRF1 TARDBP SYTL2 RBMXL2 TMEM158 CHST12 CYP2F1 MNX1 SNCAIP SLC5A6 SEC14L3 TMX2
COTL1 BRCA2 DNMBP RAD51 MSH4 SLC13A1 PTPN12 CD160 GCM2 MRPS11 MOS EIF2B1 NVL GDF11 P3H2 PDSS2 DNAJC28 GBA1LP CYP1A1 CA5BP1 DNAI2 CHRNA5 KRT13 FAM120C LATS1
DSN1 BRCA1 PUS7L PBOV1 ENTPD7 IL18R1 BTC TDRKH ZNF385D RPL13P5 KLHL1 NTN1 IFT27 MCAT CXXC4 FOXC2 PPP1R37 TMEM121 GLT8D1 CELA2A RAD52 NUDT18 SNX29 TENM3 RGR
TAS2R9 WDR25 ACTR5 QRICH1 TCP10L3 TOR1AIP1 DRC9 H2AC18 JMJD4 PLEKHF1 NPBWR2

Set: BRD-K50004365
